# BRD-K48835953

Organism: Homo sapiens
Source: Harmonizome dataset LINCS L1000 CMAP Chemical Perturbation Consensus Signatures
Set type: small molecule perturbation
Association: gene-small molecule associations by differential expression of gene following small molecule perturbation
Measurement: gene expression by L1000 assay

Increased expression (207):
ACAP1, IFIT5, CD48, PTPRCAP, PTEN, SYTL2, APIP, SFXN1, IFI44L, RPIA, CAB39L, PUS7L, HLA-DRA, DENND1B, FAM234B, ISG15, RARRES1, HACD3, DHRS7B, FABP5, GPR65, HMGB1, MRPL35, ARHGAP15, CYP2A13,
SULT1B1, LY6G5C, IFT88, ARMCX4, PLA2G3, KRR1, ENDOD1, BIN2, HSD3B2, CD74, PLAAT2, SPRR1B, TARDBP, ATF7, ADAMDEC1, RNASEH2B, RSRC1, DLGAP5, C19orf53, ENSA, RARB, MDM4, MRPL57, PIGR, DHX32,
GALR1, FYB1, DNASE1L3, LINC00339, NCF4, MGAT4A, XAF1, CD177, CD72, SIDT1, KLRG1, CCNT1, LY6D, TFB1M, SPRR1A, NDUFA7, GUCA2A, EPS15L1, CD7, KRT24, S100A7, NCR3, ABCB7, FMO5, UGT2B28,
IRF9, POLR2F, SCN7A, PDE8B, DYRK4, CD244, H1-4, TAAR3P, NT5C3A, MNX1, P2RX5, GUCA2B, ASB13, IL18R1, POSTN, C9orf40, PRDX2, PARP4, CSTA, PTCD3, QTMAN, CR2, RAB27A, ST6GALNAC2, GNA14,
SBNO1, CRYL1, APOC1, CKS2, GAPVD1, EIF3G, HERC3, HSPA2, TIMM44, BCCIP, PDSS1, APOBR, PTCD2, RABEPK, KRT20, RABEP1, EMC9, NUFIP1, SACS, TFEB, MIS18A, VAMP5, LAG3, LYL1, SLC46A3,
IFIT1, GLOD4, WASHC3, PIN4, CYP2A6, SLC27A2, STEAP1B, CLPP, DLEU1, TIMM10, CDX2, XPO4, RNASEL, PSRC1, CD3G, DCHS1, CD300A, SMU1, ARHGDIB, NDUFAF4, USP13, PI3, PIGP, CST7, LDAF1,
NHP2, CBFB, RETREG1, MAPKAPK3, ENTR1, CIAO2B, LILRB4, SCNM1, TNIK, CZIB, IL1RAPL1, IFI44, ZNF93, TUB, EXOSC2, FMO4, SNORA21, FOXE1, GOT2, RPS6KB1, RBBP9, AQP8, ALDH3B2, CENPX, FSD1,
HSPB6, ADGRF1, DOCK5, SKP1, DDX60, HES2, ASMTL, DUOX1, PLD1, TTC13, ALK, ZBTB16, DOCK2, ADRA2B, MRPL48, ANGPTL7, GPD1L, TCL1A, RPL26L1, LINC02249, CLCA4, CIAPIN1, MAK16, SLC19A4P, NSUN6,
STX8, ATP12A, ZNF85, LSM14A, FLT3LG, GPX3, SERPINA3

Decreased expression (189):
HSP90B2P, LIG1, PGRMC2, CD200, ITGB5, CBR1, FUS, STK25, UBN1, KCTD7, SPTBN2, TWF2, HNRNPDL, ZNF768, MSL1, NUP62, ZNF212, AKAP8L, MAP3K4, RAB17, RETREG3, SLC12A9, ZFP36L2, RAE1, PRPF19,
SREBF2, PRSS21, MEF2D, NMT1, PSAP, HLX, SRSF5, AGFG1, USP53, PAQR4, MMP14, RAD9A, SYMPK, PGR, NAB1, MSL3, ATP6V1B2, ZNF419, WDR82, PFKFB3, CDV3, SECISBP2, IRS1, LAMA3, JMJD1C,
TSEN34, SPAG16, SECISBP2L, RAB3GAP1, FKBP2, TNFSF13B, SLC30A1, MFGE8, EML2, WDR33, AREL1, KIF3B, METRN, RGS7, GLYR1, PNPLA3, GREB1, ARIH1, GANAB, ARPC1B, GABARAPL1, TFG, PTGIR, TTI1, G6PD,
EGR3, NDUFA10, HDLBP, FARP2, ZNF282, SEPTIN2, ZNF667, ZXDC, AFG3L2, EMD, OTUD4, FOXJ3, KLK11, GRB7, PKNOX1, SPTLC2, VEZF1, TMBIM1, HIVEP1, THAP9-AS1, B4GALT4, PICALM, IKBKG, SYNE2, TCF12,
PHF20, STX1A, TUBA3D, PDIA3, RNMT, BHLHE40, OBSL1, TFAP2A, CREBBP, CHAF1B, NASP, GARS1, BAZ2B, U2AF1, PDYN, SEC22A, ERP29, PRKD2, GPRC5B, ARHGEF2, RAB2A, LAMC2, YY1AP1, HNRNPA0, ZNF135,
ATXN1, LMCD1, PLAGL2, EIF4H, ACVR1, TMEM97, EI24, SLC35A2, YTHDF2, BLCAP, MAP1S, TAF15, CHST1, CEMIP2, TELO2, ATP6AP2, GCC1, LRRC8E, TNN, ETS2, PIK3C2A, RORB, PLXNA3, E2F1, VKORC1,
ARID5B, FNTA, BRD9, TNPO3, DUSP7, NRBF2, TNKS2, CTSL, PRKD1, CDC42BPB, KLF10, NPY5R, RAPGEF2, GOLGB1, TLE4, CLPS, URGCP, VPS4B, DUSP6, PKP3, PLXNA2, MCM2, ANKMY1, PLCB1, F11R,
RALBP1, BACH1, PNLIP, THBS2, E2F3, DCAF11, SP2, YKT6, VPS41, TMEM39A, ZDHHC7, FIP1L1, RPL11, KIF17
